Gene list: CRCGN017_MCF10A.TP53.M_24H:E17
Species: Homo sapiens
Database: Harmonizome dataset Carcinogenome Chemical Perturbation Carcinogenicity Signatures
Description: tetrakis(hydroxymethyl)phos-phonium chloride 33.82 um perturbation at 24 h in MCF10A.TP53.M (Carcinogenome)
Set type: small molecule perturbation
Association: gene-small molecule perturbation associations by differential expression of gene following small molecule perturbation
Measurement: gene expression by L1000 assay

Increased expression (64):
- NUCB2 (nucleobindin 2)
- TSEN2 (tRNA splicing endonuclease subunit 2)
- CXCL2 (C-X-C motif chemokine ligand 2)
- HBB (hemoglobin subunit beta)
- ABHD6 (abhydrolase domain containing 6, acylglycerol lipase)
- AMDHD2 (amidohydrolase domain containing 2)
- NOL3 (nucleolar protein 3)
- CAPN1 (calpain 1)
- ST8SIA4 (ST8 alpha-N-acetyl-neuraminide alpha-2,8-sialyltransferase 4)
- RPS6KA1 (ribosomal protein S6 kinase A1)
- TLR4 (toll like receptor 4)
- MCUR1 (mitochondrial calcium uniporter regulator 1)
- DOCK2 (dedicator of cytokinesis 2)
- HSD17B8 (hydroxysteroid 17-beta dehydrogenase 8)
- CRELD2 (CRELD disulfide isomerase 2)
- WDR5B (WD repeat domain 5B)
- GCLM (glutamate-cysteine ligase modifier subunit)
- DMXL2 (Dmx like 2)
- RBKS (ribokinase)
- DKK2 (dickkopf Wnt signaling pathway inhibitor 2)
- MEGF9 (multiple EGF like domains 9)
- ALG12 (ALG12 alpha-1,6-mannosyltransferase)
- MGAT4B (alpha-1,3-mannosyl-glycoprotein 4-beta-N-acetylglucosaminyltransferase B)
- TMEM9B (TMEM9 domain family member B)
- JAKMIP2 (janus kinase and microtubule interacting protein 2)
- ARID5B (AT-rich interaction domain 5B)
- INTS9 (integrator complex subunit 9)
- ADCY7 (adenylate cyclase 7)
- FARS2 (phenylalanyl-tRNA synthetase 2, mitochondrial)
- CYBB (cytochrome b-245 beta chain)
- SLCO2B1 (solute carrier organic anion transporter family member 2B1)
- TRADD (TNFRSF1A associated via death domain)
- GSTA3 (glutathione S-transferase alpha 3)
- GMPPB (GDP-mannose pyrophosphorylase B)
- ADORA3 (adenosine A3 receptor)
- CYP11B2 (cytochrome P450 family 11 subfamily B member 2)
- CLIP4 (CAP-Gly domain containing linker protein family member 4)
- TMEM120B (transmembrane protein 120B)
- SEC22B (SEC22 homolog B, vesicle trafficking protein)
- CTSO (cathepsin O)
- DCAF4 (DDB1 and CUL4 associated factor 4)
- APOL6 (apolipoprotein L6)
- BICRAL (BICRA like chromatin remodeling complex associated protein)
- SQSTM1 (sequestosome 1)
- MTHFSD (methenyltetrahydrofolate synthetase domain containing)
- PIK3C3 (phosphatidylinositol 3-kinase catalytic subunit type 3)
- SLC16A2 (solute carrier family 16 member 2)
- TSPAN8 (tetraspanin 8)
- CD40LG (CD40 ligand)
- CIAO2B (cytosolic iron-sulfur assembly component 2B)
- DCBLD2 (discoidin, CUB and LCCL domain containing 2)
- RRP8 (ribosomal RNA processing 8)
- ATG7 (autophagy related 7)
- ZNF23 (zinc finger protein 23)
- SAR1B (secretion associated Ras related GTPase 1B)
- MLLT11 (MLLT11 transcription factor 7 cofactor)
- GPSM3 (G protein signaling modulator 3)
- HTR2B (5-hydroxytryptamine receptor 2B)
- ZNF451 (zinc finger protein 451)
- CCNJL (cyclin J like)
- TNFSF8 (TNF superfamily member 8)
- FAT4 (FAT atypical cadherin 4)
- SMPDL3A (sphingomyelin phosphodiesterase acid like 3A)
- FMNL1 (formin like 1)

Decreased expression (58):
- DNM1L (dynamin 1L)
- PPP2R5E (protein phosphatase 2 regulatory subunit B'epsilon)
- YARS2 (tyrosyl-tRNA synthetase 2)
- KIF14 (kinesin family member 14)
- KRT14 (keratin 14)
- HAT1 (histone acetyltransferase 1)
- INTS13 (integrator complex subunit 13)
- NDC80 (NDC80 kinetochore complex component)
- TCTA (T cell leukemia translocation altered)
- UBE2C (ubiquitin conjugating enzyme E2 C)
- HMG20B (high mobility group 20B)
- KDM3A (lysine demethylase 3A)
- SINHCAF (SIN3-HDAC complex associated factor)
- CCNB2 (cyclin B2)
- AURKB (aurora kinase B)
- ACTR6 (actin related protein 6)
- AURKA (aurora kinase A)
- CAB39 (calcium binding protein 39)
- NEK2 (NIMA related kinase 2)
- CAPRIN2 (caprin family member 2)
- TUBA4A (tubulin alpha 4a)
- CDK1 (cyclin dependent kinase 1)
- MED21 (mediator complex subunit 21)
- PSRC1 (proline and serine rich coiled-coil 1)
- CCDC91 (coiled-coil domain containing 91)
- CHMP4B (charged multivesicular body protein 4B)
- RPAP3 (RNA polymerase II associated protein 3)
- FAM32A (family with sequence similarity 32 member A)
- YKT6 (YKT6 vesicular SNARE protein)
- SAE1 (SUMO1 activating enzyme subunit 1)
- DDX11 (DEAD/H-box helicase 11)
- FOXM1 (forkhead box M1)
- ERGIC2 (ERGIC and golgi 2)
- ITGA5 (integrin subunit alpha 5)
- PLK1 (polo like kinase 1)
- DLGAP5 (DLG associated protein 5)
- CMAS (cytidine monophosphate N-acetylneuraminic acid synthetase)
- STIL (STIL centriolar assembly protein)
- OFD1 (OFD1 centriole and centriolar satellite protein)
- CCT8 (chaperonin containing TCP1 subunit 8)
- CAND1 (cullin associated and neddylation dissociated 1)
- ASPM (assembly factor for spindle microtubules)
- SPC25 (SPC25 component of NDC80 kinetochore complex)
- TOP2A (DNA topoisomerase II alpha)
- PGCKA1 (PDCD10 and GCKIII kinases associated 1)
- NCAPH (non-SMC condensin I complex subunit H)
- NPDC1 (neural proliferation, differentiation and control 1)
- RBM34 (RNA binding motif protein 34)
- DBF4 (DBF4-CDC7 kinase regulatory subunit)
- KIF15 (kinesin family member 15)
- KIF18A (kinesin family member 18A)
- DDX23 (DEAD-box helicase 23)
- PARPBP (PARP1 binding protein)
- ANKRD10 (ankyrin repeat domain 10)
- PTGS2 (prostaglandin-endoperoxide synthase 2)
- NUSAP1 (nucleolar and spindle associated protein 1)
- KIF20A (kinesin family member 20A)
- UBE2S (ubiquitin conjugating enzyme E2 S)
